Hydrocortisone-56 mg/kg in Corn Oil-Rat-Bone marrow-1d
Rattus norvegicus, Enrichr library DrugMatrix

Set type: genes differentially expressed in rat or human cells and tissues after a compound
Resource: https://ntp.niehs.nih.gov/drugmatrix/

Up-regulated or higher (288):
Abtb1 Acaa2 Acsl4 Adar Adora3 Agrn Aif1 Alad Alas2 Alox15 Alox5ap Ankfy1 Ankmy2 Anp32e Anxa1 Ap2m1 Apeh Arap1 Arf5 Arhgef3 Armc8 Arrb2 Ascc3 Asns Atosb
Atp13a1 Atp5mc3 Atp6ap2 Atp6v1c1 Banf1 Bcas2 Bcl2l13 Bnip3l Bola3 Bri3 Bud31 C1h19orf12 C1qa C1qb C1qc C2 Canx Ccl6 Cd63 Cd74 Cdc42 Cdh1 Chmp5 Clec4a3 Cmpk2
Cmtr1 Col4a1 Cops6 Cox5a Cpt1a Ctbp1 Ctla2a Ctss Cxcl12 Ddx24 Dhrs11 Dnpep Dohh Ehd1 Erap1 Ethe1 Etnk1 Exosc4 Fabp4 Fbxo7 Fcgr1a Fcgr3a Fcna Fen1 Fermt3
Fgf9 Fn3k Furin G3bp2 Gars1 Gata1 Gbe1 Gch1 Gda Ggh Ghdc Glul Gpnmb Gpx3 Gripap1 Grn Gsta2 Gtpbp1 Gtpbp2 Guk1 Gusb H1f0 Helz2 Hemgn Hk1
Hmbs Hopx Hrg Hspa8 Icam2 Id1 Id2 Ifi35 Ifit1 Ifit2 Ifit3 Ifngr1 Igfbp5 Ikzf5 Il18 Ip6k1 Irf1 Irf7 Irf9 Irgm Isca1 Kat2b Katnbl1 Kcna2 Kel
Kgd4 Klf6 Pnp Ldha Ldhal1 Lgals3bp LOC100910973 LOC120101643 Lsm5 Lyl1 Lyve1 Maf Med25 Mgp Mgst1 Mier1 Minpp1 Mkrn1 Mmp14 Mmp2 Mmp9 Mpp1 Mpst Mrfap1 Mrpl17
Mrpl18 Mrpl28 Mrpl30 Mrps35 Mrps5 Msrb1 Mthfd2 Ndufa5 Nedd8 Nipsnap3a Nkg7 Notch1 Notch2 Nsmaf Nup210 Nxt1 Oas1b Oas1k Oasl Orai1 Pabir1 Pacsin2 Parp14 Parp9 Pck2
Pdcd6ip Pgk1 Pglyrp1 Phb2 Pip4k2a Pklr Plac8 Plbd2 Pnpla2 Pnpt1 Pop7 Ppp1r18 Ppp1r9b Ppp3ca Prdx2 Prf1 Prg2 Prps1 Psma5 Psma6 Psmb10 Psmb9 Psmc1 Psme1 Psme2
Rab11a Rab29 Rab5if Rab8b Rbm8a Rexo2 Rfwd3 RGD1309362 RGD1564906 Ripk3 Rnf10 Rnf114 Rnpep Rpia Rpl23 Rpp14 Rps17 Rps19 Rps7-ps20 Rrp7a Rsad2 RT1-Da RT1-DMb S100a9 Samd9
Sars1 Sdcbp Selenof Selenop Septin1 Sf3b2 Sh3bgrl3 Shfl Shisa5 Skap2 Slc39a8 Slpi Smc3 Smox Smpd1 Snrnp200 Snx3 Sp110 Sp140 Spats2l Sqor Srgn Stat1 Stat2 Stat3
Stk10 Stmp1 Sumo3 Tagln2 Taldo1 Tap1 Tdrd7 Tk1 Tln1 Tmem14c Tmem176a Tmem50a Tor3a Trex1 Trim5 Triobp Tuba1b Tubb4b Txn1 Txnip Tyrobp Ube2l6 Ubr4 Urah Urod
Usf1 Usp18 Vcam1 Vdac2 Vma22 Vps51 Vsir Wbp2 Xpo7 Ythdf1 Ywhah Zfx Zup1

Down-regulated or lower (312):
Acly, Acp5, Acta2, Acyp1, Adgre5, Adprs, Akap12, Akr1a1, Akt1, Anapc5, Ankrd10, Ap1s2, Arhgdib, Arl5c, Arl8b, Atp1b3, Atp2b1, Atp5f1a, Atp5f1c, Atp5mc2, Baz1b, Bcar3, Blk, Bloc1s2, Bpgm,
Bst1, Btf3, Btg2, Bud23, C17h6orf62-ps1, C1h11orf58, Calm2, Calm3, Casp2, Ccdc47, Ccna2, Ccni, Cd37, Cd48, Cd53, Cdip1, Cdk1, Cdkn3, Cdv3l1, Ceacam1, Cenpt, Cert1, Cfl1, Cggbp1, Chchd3,
Chd3, Chtopl1, Clk4, Cltc, Cmtm7, Cndp1, Cnot10, Cnot8, Cnot9, Col1a1, Cops4, Cox7a2l, Cpeb4, Ctsh, Cul3, Cxxc5, Cyb5a, Cycs, Dalrd3, Dazap1, Ddx27, Ddx39a, Ddx54, Dek, Dennd5a,
Dnaja2, Dnajc9, Dpp4, Dstn, Dus1l, Dusp7, Dynll1, Ebf1, Eef1g, Eif2s3, Eif3h, Eif4a1, Eif4e2, Eif4g2, Eif5b-ps1, Emb, Eps8, Ewsr1, Fam111a, Farsb, Fbh1, Fbxl5, Fbxo11, Fem1b, Fgl2,
Flna, Fmnl3, Fth1, Gabarap, Gadd45a, Gatad1, Gclc, Gdi2, Git2, Glcci1, Gle1, Glod5, Gmfg, Gng2, Grk2, H2ax, H2az2, Hck, Hipk1, Hmces, Hmga2, Hmgb1, Hmgn1, Hmgn3, Hnrnpa1,
Hnrnpf, Hnrnpk, Hnrnpm, Hnrnpu, Hsbp1, Il2rg, Ints13, Jchain, Kdelr1, Khk, Klhl24, Kmt2b, Lamtor2, Lbr, Lcn2, Lcp1, Lig4, Limd2, Lmo4, LOC366772, LOC685548, Lsm14a, Lsp1, Lyz2, Macroh2a1,
Marchf6, Marcksl1, Memo1, Mgat1, Mki67, Msl1, Mta2, Myh9, Ncapd2, Ncaph2, Ndel1, Ndufb10, Cbfb, Nid2, Nlgn2, Nme1, Nnt, Nop53, Nploc4, Npm1, Npy, Nudt16l1, Nudt4, Ogt, Osbpl9,
Ostf1, Pan3, Papss1, Pcbp1, Pecr, Pgls, Phf2, Pik3cd, Pilrb2l2, Pkib, Plcg2, Plxnd1, Pnrc2, Polr2g, Popdc2, Ppp1cb, Ppp1cc, Ppp2ca, Ppp2cb, Prkd3, Prpf39, Prpsap2, Prr14, Psma1, Psma4,
Psmb3, Ptp4a3, Pum2, Rab6a, Rac1, Rack1, Ralgps2, Raly, Ranbp9, Rasa3, Rb1, Rbbp7, Rbm10, Rbm3, Rbm39, RBMXRT, Rere, Rfc3, RGD1561181, RGD1563521, RGD1565157, Rmnd5a, Rnaset2, Rnf19a, Rnps1,
Rpl10, Rpl10a, Rpl12, Rpl29, Rpl32, Rpl35a, Rpl39, Rpl6, Rps11, Rps15, Rps20, Rps3a, Rps6, Rps8, Rpsa, Rrm1, S100a4, Sae1, Scarb1, Selenoh, Selenow, Serf2, Serp1, Sert1, Sfpq,
Sh2b1, Sit1, Slc16a1, Slc38a2, Sltm, Slu7, Smad5, Smim14, Snrpb, Snrpel1, Snw1, Sod1, Son, Sox4, Sparc, Spcs3, Sptbn1, Srsf11, St3gal5, Stk38, Stmn1, Strn4, Sub1, Syk, Syvn1,
Tacr1, Tardbp, Tbca, Tcp11l2, Tfrc, Tgif1, Tlnrd1, Tmcc2, Tmem131l, Tmem263, Tmpo, Top1, Tpcn1, Tpm4, Tprg1l, Tpt1, Trak2, Trim28, Trpm7, Tspan3, Uba2, Ube2b, Ube2g2, Ubqln4, Use1,
Usp32, Usp33, Vdac3, Vim, Wipf1, Wtap, Ybx1, Ybx3, Ypel3, Zfand6, Zfp36l1, Zfp36l2
